Budesonide_NCI-H2030
Homo sapiens, Harmonizome dataset Tahoe Therapeutics Tahoe 100M Perturbation Atlas

Budesonide perturbation in NCI-H2030 cell line (Tahoe Therapeutics)

Set type: drug perturbation
Association: gene-drug perturbation associations by differential expression of gene following drug perturbation
Measurement: gene expression by RNA-seq

Increased expression (100):
- MT2A (metallothionein 2A)
- PM20D1 (peptidase M20 domain containing 1)
- TMSB10 (thymosin beta 10)
- PDE4D (phosphodiesterase 4D)
- FGA (fibrinogen alpha chain)
- NNMT (nicotinamide N-methyltransferase)
- SRGN (serglycin)
- SYNE2 (spectrin repeat containing nuclear envelope protein 2)
- AKAP13 (A-kinase anchoring protein 13)
- RERE (arginine-glutamic acid dipeptide repeats)
- FGB (fibrinogen beta chain)
- AHNAK (AHNAK nucleoprotein)
- CRIM1 (cysteine rich transmembrane BMP regulator 1)
- TPD52 (tumor protein D52)
- NEBL (nebulette)
- CITED2 (Cbp/p300 interacting transactivator with ED-rich tail 2)
- GAPDH (glyceraldehyde-3-phosphate dehydrogenase)
- FGD4 (FYVE, RhoGEF and PH domain containing 4)
- TBC1D8 (TBC1 domain family member 8)
- RAD51B (RAD51 paralog B)
- CDH4 (cadherin 4)
- UTRN (utrophin)
- FAM135A (family with sequence similarity 135 member A)
- EWSR1 (EWS RNA binding protein 1)
- PER1 (period circadian regulator 1)
- ANKRD11 (ankyrin repeat domain 11)
- FTH1 (ferritin heavy chain 1)
- HSPA5 (heat shock protein family A (Hsp70) member 5)
- FNDC3B (fibronectin type III domain containing 3B)
- SRRM2 (serine/arginine repetitive matrix 2)
- PDE8A (phosphodiesterase 8A)
- ZMYND8 (zinc finger MYND-type containing 8)
- FGG (fibrinogen gamma chain)
- EFNA5 (ephrin A5)
- ANXA1 (annexin A1)
- LDHA (lactate dehydrogenase A)
- CYRIB (CYFIP related Rac1 interactor B)
- CABIN1 (calcineurin binding protein 1)
- PHF20 (PHD finger protein 20)
- CAVIN2 (caveolae associated protein 2)
- APP (amyloid beta precursor protein)
- TRIO (trio Rho guanine nucleotide exchange factor)
- KDM3A (lysine demethylase 3A)
- UBAP2L (ubiquitin associated protein 2 like)
- FNBP1L (formin binding protein 1 like)
- EGR1 (early growth response 1)
- HSP90B1 (heat shock protein 90 beta family member 1)
- RBM39 (RNA binding motif protein 39)
- POTEF (POTE ankyrin domain family member F)
- MT1X (metallothionein 1X)
- MLLT10 (MLLT10 histone lysine methyltransferase DOT1L cofactor)
- UBR5 (ubiquitin protein ligase E3 component n-recognin 5)
- SIK3 (SIK family kinase 3)
- ZNF292 (zinc finger protein 292)
- EGFR (epidermal growth factor receptor)
- SLC38A2 (solute carrier family 38 member 2)
- SPTBN1 (spectrin beta, non-erythrocytic 1)
- FLNA (filamin A)
- HERPUD1 (homocysteine inducible ER protein with ubiquitin like domain 1)
- ERRFI1 (ERBB receptor feedback inhibitor 1)
- SHANK2 (SH3 and multiple ankyrin repeat domains 2)
- EEF2 (eukaryotic translation elongation factor 2)
- THSD4 (thrombospondin type 1 domain containing 4)
- ATXN2L (ataxin 2 like)
- YAP1 (Yes1 associated transcriptional regulator)
- MTUS1 (microtubule associated scaffold protein 1)
- PITPNC1 (phosphatidylinositol transfer protein cytoplasmic 1)
- PUM1 (pumilio RNA binding family member 1)
- WDR43 (WD repeat domain 43)
- RPS20 (ribosomal protein S20)
- PPDPF (pancreatic progenitor cell differentiation and proliferation factor)
- DOCK5 (dedicator of cytokinesis 5)
- TSC22D3 (TSC22 domain family member 3)
- MRTFA (myocardin related transcription factor A)
- UBASH3B (ubiquitin associated and SH3 domain containing B)
- PPP6R3 (protein phosphatase 6 regulatory subunit 3)
- ASAP1 (ArfGAP with SH3 domain, ankyrin repeat and PH domain 1)
- ZFHX3 (zinc finger homeobox 3)
- TNRC6B (trinucleotide repeat containing adaptor 6B)
- SIPA1L1 (signal induced proliferation associated 1 like 1)
- CDKAL1 (CDKAL1 threonylcarbamoyladenosine tRNA methylthiotransferase)
- NEK7 (NIMA related kinase 7)
- YBX1 (Y-box binding protein 1)
- ARHGAP17 (Rho GTPase activating protein 17)
- PYGB (glycogen phosphorylase B)
- PTPRJ (protein tyrosine phosphatase receptor type J)
- SPIDR (scaffold protein involved in DNA repair)
- PRRC2A (proline rich coiled-coil 2A)
- CCN2 (cellular communication network factor 2)
- VPS72 (vacuolar protein sorting 72 homolog)
- PPP2R5E (protein phosphatase 2 regulatory subunit B'epsilon)
- RPS2 (ribosomal protein S2)
- MATR3 (matrin 3)
- AP2B1 (adaptor related protein complex 2 subunit beta 1)
- APBB2 (amyloid beta precursor protein binding family B member 2)
- S100A10 (S100 calcium binding protein A10)
- H1-0 (H1.0 linker histone)
- TPM3 (tropomyosin 3)
- TGFBR2 (transforming growth factor beta receptor 2)
- RPL32 (ribosomal protein L32)

Decreased expression (100):
HSP90AA1, TM4SF1, TFPI2, VIM, IER3, ROBO2, TXNRD1, FTL, ERO1A, COXFA4L3, CXCL8, EIF1, ITGB1, DENND4A, HNRNPA2B1, SLC38A1, S100A6, ASPH, RPL35A, SAMD4A, GRAMD1B, CYP1B1, NR4A2, NFKBIA, IL6,
NAV3, UPP1, PTMA, DOCK4, TPT1, FAM107B, YWHAZ, HMGA1, ACTR2, B2M, RBM25, PKM, IGFBP3, RPLP1, HSPD1, SLC4A7, ETS1, PSMA7, AREG, HLA-B, PSMD14, LOC102724023, SQSTM1, CXCL1, SERPINE2,
CD44, GLS2, MYL12B, HSPA9, CMIP, HSP90AB1, ATP5F1B, HNRNPU, DDX5, NEDD4L, ARIH1, CALM2, TIMP1, SOD2, RPL31, SLC2A3, MARCKS, CHCHD2, MARCHF4, HERC4, UBC, COTL1, COX6A1, EXT1, SOX4,
HLA-A, CTSL, DSE, ABL2, ALCAM, NIPBL, PRRC2C, UQCRB, RRM2, TPM4, KPNB1, SMAD3, SPAG9, LRRFIP1, BHLHE40, KIF5B, ICAM1, ARPC2, PRDX1, TOP2A, VDAC1, CXCL2, SDC4, CDCP1, DEK
